Organism: Homo sapiens
Source: Enrichr library LINCS L1000 Chem Pert Consensus Sigs
Set type: genes differentially expressed after treatment with a drug or compound
Resource: https://maayanlab.cloud/sigcom-lincs/#/Download

Up-regulated or higher (248):
CASP2, MLLT11, NME5, FGFR3, UBE2C, ECI2, ERG, RBP4, HERC6, DIO2, LMO2, AZGP1, TNNT1, GPX1, ITGB3BP, TUBB4B, CDH2, SLC39A4, GPSM2, LGALS1, TXNDC9, FMO2, PHYH, PCDH9, EML1,
SFN, NUSAP1, SLC22A4, IL7R, ANPEP, ADO, DHRS3, IFRD2, VEGFD, CST3, TF, NGRN, GNG11, FKBP14, MB, MYRF, SIRT3, COL4A5, SEZ6L2, RPS6KA2, CXCL13, LRP2, APLP2, HMGB2, MAD2L1,
VCAN, GGH, ABCB1, NSL1, GOLT1B, BIN1, MT1E, TUBA4A, ITGA2B, CENPU, SPOCK1, ANXA1, SMC2, MANSC1, TNC, CKS2, NEK2, CYBA, LYN, MAGEA3, TMEM14A, MCM7, ZMYND10, EFR3A, ALDH3A1,
EPHX1, CDKN3, ALDH6A1, GATM, ANXA5, RBP1, KLRK1, MRPL15, EYA2, MEPCE, IARS2, TMEM231, GATA2, HP, KLF10, CD200, CREB1, CCNF, EGR3, ATP6V0D1, CHL1, VAV3, CCNB2, RORA, PCNA,
PAX5, MS4A1, PFKL, EREG, MDK, TMC5, MGAM, HAT1, OAT, BBOF1, RPA3, FZD6, HPRT1, ITGB3, PFKFB3, OXTR, GCA, GINS2, AP1S2, CASP3, IL33R, FOLR1, PF4, TCTN1, MYO5C,
GSTA4, IFT25, PLK1, HS3ST3A1, KRT7, SRC, ATP6V1D, NACC2, AGT, SOSTDC1, IDH2, EGR2, MAMLD1, TNFAIP6, CST7, GZMB, GUCY1B1, CDK14, CRYM, APLP1, ALDH2, FOXJ1, DLGAP5, MUC16, SPAG6,
MFAP3L, SLC26A2, PPBP, CDK1, SMC1A, BHLHE41, SAR1B, AMACR, UBE2H, BBOX1, MNAT1, SCGB1D2, PROM1, SELENBP1, HMGN3, TMEM106B, LTF, COX7B, ERH, HMMR, PTPRN2, KCNJ16, DEPTOR, PTPRD, DHRS9,
ASPH, AKR1C3, SCGB2A1, CFLAR, DOK5, FHL1, SDC2, PLOD2, CLU, FAM107A, ACOT9, BAG3, CRIP2, ZNF423, FGFR4, SOX9, LAP3, CXCL9, ITGAE, TRPS1, S100A12, PPP1R13B, ANO1, NQO1, MCM5,
CLDN10, F2R, HLF, AGL, EFNB2, EFCAB11, ASRGL1, EFHC2, PLEKHF2, CCR7, MARCKSL1, APOBEC3B, NEBL, ZNF124, CCNA2, CCNE2, AK1, FSD1, EAPP, TSPYL4, MACROD1, CDC20, HSDL2, MATN2, DTL,
TXNIP, UQCRC1, ZBTB38, HES1, NR1D2, SRGN, DEFB1, BANK1, PDZK1, ADM, DYNC1I2, PXMP2, G0S2, PADI2, SCGB2A2, DPYSL4, PIR, MT1F, CSRP2, ZBTB18, PPIH, GRAMD1C, TPBG

Down-regulated or lower (247):
THBS2, HK2, COLEC12, RREB1, MPPED2, ITGB2, ENO2, POLR3G, MAGEA4, KCNAB2, TRIB3, RGCC, DNAJA3, PDZD8, LHFPL6, C4BPB, TENT5A, DNAJB6, RNASE3, LGALS3BP, HEBP2, NPTX2, RTN1, PLA2G2A, RARRES1,
SLC75A1, MRPS16, KRT13, ASS1, MED13L, PYCARD, MYH11, SLPI, HSPG2, EDNRB, CRYBG1, HMGCS1, SLC46A3, WFDC1, TPD52, ADGRG6, PCSK5, RALBP1, RGS10, SLC39A6, MX2, PON3, LEF1, PTGER4, CCL20,
DCLK1, PARP8, MUC2, NMB, BICD2, CLIC5, CFTR, DROSHA, BEX1, MRPS30, PLN, GPATCH8, COMP, PIEZO2, GAB2, CRTAC1, KRT19, BST2, CDC42SE1, SERPINF1, KRT17, KLF6, STX16, USP9Y, SNX10,
CALCA, POLR1D, AZU1, MAOA, CLDN7, RGS5, ANOS1, TFAP2C, NR3C1, ADAM8, A2M, CTSK, PGAM1, CDH1, JAG1, NEDD9, ADGRE5, RBM6, MAPKAPK2, GAL3ST4, AKR7A2, GNAS, FBP1, SPOCK2, FGL2,
TRPV2, KCTD12, AMDHD2, LPCAT1, NUPR1, HEATR1, DHRS2, MIA, SPEN, SLC6A15, IGF2BP3, TCEAL2, GNPTAB, PLEKHM1, MMP1, SERINC5, CLEC11A, NCF2, NTAN1, CYTL1, SLCO3A1, KIF5B, DNAJC12, PPWD1, BEX3,
RCAN2, STAB1, PLEKHA5, CFD, RFTN1, CDC42, KLK5, ERAP2, RADX, MRPL34, RELB, PRPF4, C1R, PRELP, DENND5A, AEBP1, ESYT1, CALCB, SPINK1, SPINK4, L1CAM, RBM34, TFF1, CCSER2, C2CD5,
LRRFIP1, COL6A2, CES3, TRAM1, DSTN, FNBP1, SCD, GTPBP8, TPP1, EDN3, IRS2, SCUBE2, STOM, ADAT1, USP48, CALCOCO2, FN1, MMP2, RAB11FIP2, GPNMB, DGKZ, APOD, PLAC8, MAN1C1, AQP3,
MBOAT7, FCGBP, SFRP4, SLC1A4, TGFBR2, PCSK1, PTEN, TIMP3, PKP2, LGALS4, DNM1L, FMOD, PLK2, DPEP2, SOCS1, AHNAK, FBLN2, CXADR, CD44, SPP1, MAPKAPK5, COL16A1, PDGFD, PDLIM2, TUBB2B,
SULT1C2, FRZB, PDHX, NVL, CHI3L1, IL32, PGGHG, CTSE, MFSD12, INSR, VNN1, PAPSS2, CLCA1, MMP7, PPT1, GAL, ASNS, PDGFRB, C1S, CASP10, ADIRF, GCNT3, PWP1, AOPEP, USP7,
ABCC5, STAR, PBX3, LTB, ADGRG2, MTCL1, CHST11, RAB29, PIEZO1, CSGALNACT2, CELF2, AFF1, ST6GALNAC5, P3H2, THAP11, AVIL, SLC38A1, PEG3, PIK3CD, SYBU, SLC2A3, PLEKHA1

Set: Pinitol
